NES-Q13 Vs NLS-Q13 Changed Genes In PC12 Cells GSE26933
Homo sapiens, Enrichr library HDSigDB Human 2021

Study: GSE26933
Set type: gene signatures collected for Huntington's disease research
Resource: https://www.hdinhd.org/

Genes (242):
A4GALT, ABLIM1, ABO, ACAP3, ACY3, ADAMTS9, AFF2, AFG2A, AHRR, AJUBA, AKAP12, AKR1B10, AKR1B15, AMPD3, ANO3, ANXA5, APBA2, APOL1, APOL2, APOL3, APOL4, ARHGEF5, ARID1A, ATF3, ATP2A3,
B3GNT9, BACH2, BAMBI, BTG2, C1QL1, C1QTNF6, C2CD4A, C2CD4B, CACNG2, CALML4, CASP4, CASP5, CDH1, CELF2, CHAC1, CHST5, CHST6, CLDN6, COL12A1, CPLANE1, CPQ, CRABP1, CSTA, CYP11A1, CYP2C18,
CYP2C19, CYP2C9, DAB2, DAPK2, DBH, DCUN1D2, DDC, DEGS1, DHFR, DHFR2, DLK1, DPF3, DUSP9, DYDC1, E2F1, E2F5, EBF3, EGR1, ELF3, EPHA2, EPS15, ESCO2, EZR, F13A1, FA2H,
FAM163A, FAM20C, FANCA, FGF16, FOXQ1, FSTL1, FXYD5, FYB1, GBP1, GBP2, GBP3, GCH1, GJB5, GPCPD1, GPM6A, GPR22, GPR50, GRIN2C, GTF2F2, GTPBP1, GZMB, GZMH, H2AC4, H2AC8, HEG1,
HK2, HSPA4L, IDS, IL20RA, IL6, IQSEC3, KCNB2, KCNQ3, KLHL29, KRT8, KY, L1CAM, LARGE1, LATS2, LGALS3BP, LIF, LIN7A, LOXL2, LYN, MAB21L1, MAPK8IP3, MAST4, MDGA2, MISP, MMP10,
MMP13, MMP25, MMP3, MTMR12, MX1, MX2, NEK2, NNAT, NOL4L, NOTCH4, NPY1R, NQO1, NRP2, NRXN1, NSG2, NXPH4, NYAP2, OCLN, ODC1, OIP5, OLFML3, P2RY12, PAQR3, PARP8, PCDHB2,
PCDHB3, PCDHB5, PCDHGA6, PCGF5, PCOLCE, PDE2A, PEX5L, PGR, PHLDA1, PHLDA2, PINLYP, PIWIL4, PKIA, PLAAT3, PLCB1, PLK3, PLXNA4, PPL, PPP1R14C, PPP1R3B, PRDX6, PROS1, PRRG4, PTGER3, PTN,
PTPRR, PYGL, RAB7B, RBMS3, RBPMS2, RCN1, RGS5, RND3, RNF144B, RNF17, RRAS2, RUFY3, S100A11, S100A4, S1PR3, SCN2A, SEMA6D, SERPINB1, SEZ6, SEZ6L, SGMS2, SHC4, SHISAL1, SHROOM3, SLC16A6,
SLC18A3, SLC22A10, SLC22A23, SLC22A25, SLC22A9, SLC8A1, SLC9A2, SMO, SPARC, SPC25, SPOCK1, SPRR1A, ST6GALNAC2, STC1, STK32C, STX17, SV2C, SYT1, TAC1, TBX3, TEKT1, TGFBI, TH, TIMM8A, TIMP2,
TLN2, TM4SF1, TM4SF4, TMEM106A, TMEM151B, TMEM54, TNS3, TPD52, TPPP3, TRIM29, UBASH3B, UPP1, VAV1, VLDLR, WDR25, WIF1, ZDHHC15
